# Perturb_13890_KD_BRCA1_SRP135799

Organism: Homo sapiens
Source: Harmonizome dataset PerturbAtlas Signatures of Differentially Expressed Genes for Gene Perturbations
Set type: gene perturbation
Association: gene-gene perturbation associations by differential expression of gene A following perturbation of gene B
Measurement: gene expression by RNA-seq

KD perturbation targeting BRCA1 in neuroblastoma cell SH-EP-NMYCER cell line (Study accession: SRP135799) (PerturbAtlas)

Increased expression (100):
- TAGLN (transgelin)
- FST (follistatin)
- FOSL1 (FOS like 1, AP-1 transcription factor subunit)
- CCND1 (cyclin D1)
- ANKRD1 (ankyrin repeat domain 1)
- PODXL (podocalyxin like)
- SERPINE1 (serpin family E member 1)
- CCN2 (cellular communication network factor 2)
- ERRFI1 (ERBB receptor feedback inhibitor 1)
- DKK1 (dickkopf Wnt signaling pathway inhibitor 1)
- CSRP1 (cysteine and glycine rich protein 1)
- INSYN2B (inhibitory synaptic factor family member 2B)
- CD274 (CD274 molecule)
- SPRY4 (sprouty RTK signaling antagonist 4)
- PPIF (peptidylprolyl isomerase F)
- ANTXR2 (ANTXR cell adhesion molecule 2)
- RGS4 (regulator of G protein signaling 4)
- HMGA2 (high mobility group AT-hook 2)
- ACTA2 (actin alpha 2, smooth muscle)
- PSG4 (pregnancy specific beta-1-glycoprotein 4)
- NCEH1 (neutral cholesterol ester hydrolase 1)
- UBASH3B (ubiquitin associated and SH3 domain containing B)
- DUSP5 (dual specificity phosphatase 5)
- RCAN1 (regulator of calcineurin 1)
- GADD45A (growth arrest and DNA damage inducible alpha)
- SERPINB7 (serpin family B member 7)
- SERPINE2 (serpin family E member 2)
- FGF1 (fibroblast growth factor 1)
- FHL2 (four and a half LIM domains 2)
- AEN (apoptosis enhancing nuclease)
- RASSF1 (Ras association domain family member 1)
- CD44 (CD44 molecule (IN blood group))
- AKAP12 (A-kinase anchoring protein 12)
- SMURF2 (SMAD specific E3 ubiquitin protein ligase 2)
- PEA15 (proliferation and apoptosis adaptor protein 15)
- PPP1R15A (protein phosphatase 1 regulatory subunit 15A)
- CCNA2 (cyclin A2)
- DUSP1 (dual specificity phosphatase 1)
- MARCHF4 (membrane associated ring-CH-type finger 4)
- LOX (lysyl oxidase)
- JUN (Jun proto-oncogene, AP-1 transcription factor subunit)
- GATA2 (GATA binding protein 2)
- ATP8B1 (ATPase phospholipid transporting 8B1)
- USP53 (ubiquitin specific peptidase 53)
- ODC1 (ornithine decarboxylase 1)
- CLDN1 (claudin 1)
- SLC20A1 (solute carrier family 20 member 1)
- PALM2AKAP2 (PALM2 and AKAP2 fusion)
- DNMBP (dynamin binding protein)
- EPHA2 (EPH receptor A2)
- RND3 (Rho family GTPase 3)
- BIRC2 (baculoviral IAP repeat containing 2)
- NOG (noggin)
- BDNF (brain derived neurotrophic factor)
- FOXD1 (forkhead box D1)
- BCAR3 (BCAR3 adaptor protein, NSP family member)
- PLAUR (plasminogen activator, urokinase receptor)
- NABP1 (nucleic acid binding protein 1)
- MAP2K3 (mitogen-activated protein kinase kinase 3)
- UAP1 (UDP-N-acetylglucosamine pyrophosphorylase 1)
- MICAL2 (microtubule associated monooxygenase, calponin and LIM domain containing 2)
- CDC42SE1 (CDC42 small effector 1)
- FGF2 (fibroblast growth factor 2)
- HBEGF (heparin binding EGF like growth factor)
- CALD1 (caldesmon 1)
- ESM1 (endothelial cell specific molecule 1)
- S1PR1 (sphingosine-1-phosphate receptor 1)
- DDAH1 (dimethylarginine dimethylaminohydrolase 1)
- MYC (MYC proto-oncogene, bHLH transcription factor)
- ITGA6 (integrin subunit alpha 6)
- NSUN2 (NOP2/Sun RNA methyltransferase 2)
- YRDC (yrdC N6-threonylcarbamoyltransferase domain containing)
- MYO10 (myosin X)
- NT5E (5'-nucleotidase ecto)
- HDAC9 (histone deacetylase 9)
- SPRED3 (sprouty related EVH1 domain containing 3)
- GPRC5A (G protein-coupled receptor class C group 5 member A)
- PICALM (phosphatidylinositol binding clathrin assembly protein)
- ABL2 (ABL proto-oncogene 2, non-receptor tyrosine kinase)
- FGF5 (fibroblast growth factor 5)
- FKBP1A (FKBP prolyl isomerase 1A)
- EPG5 (ectopic P-granules 5 autophagy tethering factor)
- HAS2 (hyaluronan synthase 2)
- GPR176 (G protein-coupled receptor 176)
- TNFRSF12A (TNF receptor superfamily member 12A)
- POLR3G (RNA polymerase III subunit G)
- DAPK3 (death associated protein kinase 3)
- ADAM19 (ADAM metallopeptidase domain 19)
- SBDS (SBDS ribosome maturation factor)
- CAVIN1 (caveolae associated protein 1)
- THBS1 (thrombospondin 1)
- NAV2 (neuron navigator 2)
- CTPS1 (CTP synthase 1)
- SMTN (smoothelin)
- BIRC3 (baculoviral IAP repeat containing 3)
- USP36 (ubiquitin specific peptidase 36)
- GMNN (geminin DNA replication inhibitor)
- DUSP7 (dual specificity phosphatase 7)
- BCL6 (BCL6 transcription repressor)
- CORO1C (coronin 1C)

Decreased expression (100):
BRCA1, PDGFRB, FASN, MME, SCD, COL1A1, SREBF1, COL3A1, LUM, INSIG1, SDCBP, MAP2K6, COL5A1, PLXND1, PCDH18, SDC2, COL1A2, PRKAR1A, GNG12, TNS3, SERPINF1, LGR4, GALNT1, STARD4, SPARC,
FADS1, LSS, PCOLCE, PDE3A, ST6GAL2, COL5A2, APOL6, MMP2, FDFT1, TIA1, SLIT1, EDIL3, BGN, S100A4, RAB11A, PGM3, MARCKS, ACSL3, COL4A2, CMPK1, SORBS2, LDLR, BCHE, ARHGEF40, BMP1,
NSA2, SEMA6B, DCAF12, FSTL1, ADGRA2, PBX1, DDIT4, GJA1, MAGEC2, IDI1, ZCCHC24, CAV2, HMCN1, CRISPLD1, GASK1B, SYNPO, AFAP1L2, TNS2, PRSS23, SMIM30, ARHGAP42, ST3GAL5, CIAO2A, SOX4, KCTD12,
GUCY1B1, COL6A1, TMEM135, SEC23IP, NIPSNAP2, PM20D2, COL4A1, MRC2, CRABP2, E2F4, CCNG2, RARG, B3GALT2, YPEL2, TNFRSF19, MPLKIP, SLC44A1, LPIN1, TMEM178B, TRPM8, SHOC2, SEMA3A, CXXC5, NUCKS1, ABI3BP
